Organism: Homo sapiens
Source: ChEA3 benchmark signatures
Content: genes that go down after a single transcription factor is knocked out, knocked down or overexpressed (GEO study)

Genes (234):
ABCA12 ABHD17C ADAM2 ADAMTS19 ADCY1 ADIRF AGR2 AGR3 ALCAM ALDH6A1 ANK3 ANLN APOBEC3B ARHGAP36 ASF1B ASPM ATAD2 ATRNL1 B3GALNT1 BARD1 BRI3BP BRINP3 BRIP1 CA2 CALML5
CAPN9 CBX5 CCNA2 CCNE2 CDC45 CDC6 CDC7 CDCA2 CDCA5 CDCA7 CDCA7L CDH18 CDK1 CDKN2C CDT1 CEACAM5 CEACAM6 CENPE CENPK CENPM CENPQ CENPS CENPU CENPW CEP55
CKAP2L COBL COL21A1 CREB3L4 CRISP3 CRTAP CSTA DEPDC1 DIRAS2 DLEU2 DLGAP5 DTL E2F1 E2F8 ELAPOR1 ELOVL2 EML1 EPB41L4A-DT EPHX2 ERBB4 ERCC6L FANCI FAT4 FBP1 FEN1
FGF13 FHL1 FIGN FOXM1 FSTL5 FXYD3 GALNT12 GALNT4 GAS2L3 GCNT1 GFRA1 GHR GINS1 GNA14 GNE GPATCH2 GPC6 GPR160 GRB14 H4C3 HELLS HEY2 HMMR HS3ST3A1 HSD17B11
IGFBP4 IGFBP5 IGSF1 IL1R1 ISOC1 KCNJ8 KIF11 KIF14 KIF15 KIF20A KIF21A KIF4A KLK11 LIG1 LINC00992 LINC01350 LMBR1 LMNB1 MAN1A1 MANSC1 MBOAT1 MCM10 MEIS1 MELK METTL25
MKI67 MLPH MND1 MPPED2 MSMB MUC1 MUC5B MUCL1 MYBL2 NCAM2 NCAPG NCAPG2 NCAPH NDC80 NECAB1 NEK2 NET1 NMD3 NPDC1 NT5C2 NUF2 NUSAP1 OIP5 PBK PCDH7
PCLAF PCNA PGR PKIA PKIB PKMYT1 PLA2G10 PLCB4 PLK1 POC1B POLE2 PPP1R3C PPP5D1P PRC1 PREX1 PRIM1 PROS1 PRR15 PRR15L PSCA RACGAP1 RAD51 RAD51AP1 RAMP3 RBL2
RHPN2 RLN2 RMND1 RRM2 RUBCNL RUMY4 S100A16 S100P SASH1 SCUBE2 SELENBP1 SFXN2 SGK1 SGK3 SGO2 SHCBP1 SLC12A2 SLC27A6 SLC2A10 SLC6A14 SLITRK4 SMC2 SMIM14 SOX2 SPC25
SPDEF SPIN4 ST3GAL5 ST6GALNAC2 STARD10 STC2 SULF1 SYBU TACC3 TCF19 TFF1 TFF3 TIFA TK1 TMPO-AS1 TMSB15A TOP2A TPBG TPK1 TPX2 TRIP13 TSPAN13 TTK TXNIP TYMS
UBE2C UGDH UHRF1 UPK3B VLDLR WDHD1 ZG16B ZNF367 ZWINT

Experiment: SPDEF KD HUMAN GSE40985 CREEDSID GENE 2606 DOWN
